Set: 3d ACA
Species: Rattus norvegicus
Database: Enrichr library TG GATES 2020
Set type: genes differentially expressed in rat or human cells and tissues after a compound
Resource: https://toxico.nibiohn.go.jp/english/

Genes (18):
- Arsb (arylsulfatase B)
- Ca3 (carbonic anhydrase 3)
- Cbll1 (Cbl proto-oncogene like 1)
- Cybb (cytochrome b-245 beta chain)
- Dnajb6 (DnaJ heat shock protein family (Hsp40) member B6)
- Eif3a (eukaryotic translation initiation factor 3, subunit A)
- Erg28 (ergosterol biosynthesis 28 homolog)
- Esrrg (estrogen-related receptor gamma)
- Fam111a (FAM111 trypsin like peptidase A)
- Fer1l5 (fer-1-like family member 5)
- Hamp (hepcidin antimicrobial peptide)
- Ifgga2l1 (interferon-gamma-inducible GTPase 2 like 1)
- Mgll (monoglyceride lipase)
- Popdc2 (popeye domain cAMP effector 2)
- Serpina7 (serpin family A member 7)
- Setd5 (SET domain containing 5)
- Slc10a2 (solute carrier family 10 member 2)
- Sorl1 (sortilin related receptor 1)
